# Fibroblast Nulliparous Involution Day GSE94761 1

Organism: Mus musculus
Source: Enrichr library RNAseq Automatic GEO Signatures Mouse
Set type: genes differentially expressed between conditions of a GEO RNA-seq study

Up-regulated or higher (250):
Acp5, Adamts15, Adamts2, AI413582, Amdhd2, Ang, Apod, Arsa, Ass1, Atp6v0d2, Atp6v1a, Atp6v1b2, Atp6v1c1, B2m, B4galt5, BC024978, Bgn, Bid, C1qtnf2, C1qtnf5, Capn6, Casp4, Ccl8, Ccn5, Cd1d1,
Cd276, Cd63, Chchd10, Chpf, Cilp, Cipc, Cln3, Cmtm3, Cnrip1, Col6a5, Comtd1, Cpxm1, Creg1, Csgalnact1, Cthrc1, Ctsa, Ctsb, Ctsd, Ctsk, Cxcl12, Cyb561, Cyb561a3, Cyp4b1, Cyp4v3, Cyria,
Dab2, Dpp7, Dusp3, Lbp, Enpp1, Enpp5, Entpd2, Entpd4b, Epas1, Ephx2, Epm2a, F2r, F7, Fads6, Fbln2, Fbln7, Fhl2, Fibin, Fndc5, Fuca1, Fuca2, Gadd45a, Galns, Gbp2, Gbp5,
Gbp9, Gfra1, Glmp, Gnpda1, Gnptg, Gns, Got1, Gpnmb, Gpr176, Gpr19, Gpx4, Grem2, Grn, Gstt2, Gusb, Gyg1, H2-T23, H6pd, Hexa, Hfe, Hhipl1, Hmga1b, Hps1, Ifi30, Ifi47,
Ifit3, Ighv1-12, Ighv3-2, Igkv4-57, Igkv4-74, Igkv8-21, Il3ra, Irgm2, Itgbl1, Bri3, Kazn, Kdsr, Klhl21, Lamp1, Layn, Lgals3, Lgals3bp, Lgi2, Lgmn, Lhfpl2, Lmntd1, Lox, Lpin3, Lrp11, Lrrc32,
Man1c1, Man2b1, Manba, Marcksl1, Mdk, Me3, Mfsd1, Mfsd11, Mgam, Mgp, Mif, Mlana, Mmp11, Mmp14, Mmp2, Mmp27, Mmp3, Mpeg1, Myo1e, Naga, Naglu, Nagpa, Nceh1, Nek6, Nfkbie,
Nkain1, Npl, Ociad2, Olfml3, Optn, Osmr, Ostm1, P2rx4, P2ry14, Pacc1, Pdia5, Pdpn, Phyhd1, Pigs, Pla1a, Pla2g15, Pla2g2e, Plaat3, Plau, Pld3, Plekho1, Plin2, Plin4, Plod1, Plpp1,
Plppr3, Pltp, Plxdc1, Pmepa1, Ppic, Prelp, Pros1, Prr13, Prss23, Prtn3, Rab27a, Rab31, Rasa3, Rbp1, Rdh10, Reg1, Renbp, Rftn1, Rnase1, Rnase4, Rnf150, Rtp4, Rufy1, Saa3, Scarb2,
Scly, Scpep1, Sema6b, Septin4, Serpina3n, Serpinb6b, Serpinb8, Serpinb9, Sgpl1, Sgsh, Sh3bgrl3, Shisa5, Slc15a3, Slc17a5, Slc35e4, Slc38a7, Slc48a1, Slc6a7, Slco5a1, Smoc2, Stk11ip, Susd6, Tceal9, Tgfb1, Tgtp2,
Thbs2, Tifa, Tmco4, Tmem106a, Tmem140, Tmem150a, Tmem268, Tmem98, Tnfaip2, Tnfrsf21, Tnfrsf23, Tpp1, Tspan11, Tspan4, Uap1l1, Ubald2, Ugcg, Unc45b, Unc93b1, Vat1, Vegfb, Vipr2, Vsir, Wdr91, Zc3h12a

Down-regulated or lower (250):
1810010H24Rik, Abca8a, Abca8b, Abcc8, AC109138.1, Actn3, Actr3b, Adam7, Adamts18, Adamts19, Adamts3, Adamts9, Adgrb2, Adgrl1, Agap2, Alx4, Aoc1, Arhgap20, Arhgap6, Astn2, Asxl3, Atp1b2, C7, C77370, Ca3,
Cacna1g, Cacng4, Camk4, Camkk1, Carmil1, Carns1, Cavin2, Cbfa2t3, Cbln2, Cbx8, Ccnd2, Celf4, Chst2, Clcn2, Cnmd, Cntn1, Cntnap1, Col13a1, Col25a1, Col27a1, Crispld1, Cry1, Cyp2s1, Cyp39a1, Cyp51,
Daam2, Dchs2, Dclk3, Ddit4, Dgkb, Dhcr24, Dlx3, Dusp16, Efnb1, Egr3, Elovl6, Enah, Enpep, Enpp2, Enpp6, Epha1, Epha7, Etnk2, Fdps, Fgf10, Fgf13, Fgfr3, Fhl3, Flrt3, Flt3l,
Folh1, Frmd4b, Frmd7, Fstl3, Fzd4, Galnt13, Gfod1, Gfra2, Ggt7, Gm20605, Gm21769, Gria1, Gria3, Grid1, Grin3a, Gucy2e, Hba-a1, Hba-a2, Hbb-bs, Hectd2, Hey1, Hhip, Hmgcs1, Hr, Hsd11b2,
Hspa4l, Icosl, Idi1, Ifitm1, Igfbp3, Il17d, Inmt, Insyn1, Ism2, Itga2b, Itpr1, Kcng1, Kcnip3, Kcnt2, Kctd15, Kera, Lamc3, Ldlrad3, Lfng, Lgr5, Lhfpl3, Lingo1, Lratd1, Lrfn2, Lrrc17,
Lsamp, Ltbp4, Lysmd2, Lzts3, Map2, Mapkbp1, Mdn1, Mgat5b, Mical2, Micall1, Mme, Mmp16, Mmp17, Myl9, Myom1, Nab2, Ndst3, Nectin1, Neo1, Nes, Net1, Npr1, Nr2f2, Nrxn1, Nrxn3,
Ntrk3, Nxph3, Olfml2a, Ophn1, Osbpl3, Pappa, Pcdh20, Pcsk2, Pcyt2, Peg10, Penk, Phf24, Piezo2, Pitpnm2, Pitpnm3, Plag1, Plxna3, Polr1a, Rbp4, Ppl, Ppp2r2b, Prrt1, Prss35, Prx, Pth1r,
Ptn, Qtrt2, Rab40b, Rasgrf1, Rbm10, Ren1, Rgs7bp, Rps6ka3, Rspo1, Rtl3, Samd1, Scg3, Scn8a, Sdk2, Sema5b, Serpinb1a, Serpini1, Sgms2, Sh3gl2, Shank1, Sidt1, Sipa1, Slc22a17, Slc22a4, Slc24a3,
Slc29a1, Slc38a4, Slc5a7, Slitrk1, Slitrk6, Snai1, Sox13, Spock2, Sptbn4, Sqle, Srpx, Stac2, Stard4, Stra6, Sufu, Syne1, Synpo, Syt6, Tarbp1, Tbx2, Tcf7, Thsd1, Thsd4, Tmem132c, Tmem132d,
Tmem200b, Tmem47, Tmod2, Tmtc2, Tppp, Trabd2b, Trim9, Tro, Ttyh1, Ttyh2, Unc80, Upk3a, Utp25, Vit, Vtn, Vwa1, Wnt2b, Wnt4, Wnt5a, Wnt6, Xpnpep2, Zbtb46, Zfp385b, Zim1, Zmat4

Study: GSE94761
